# BB-16-BE49_0.01uM

Organism: Homo sapiens
Source: Harmonizome dataset NIBR DRUG-seq U2OS MoA Box Gene Expression Profiles
Set type: drug perturbation
Association: gene-drug perturbation associations by differential expression of gene following drug perturbation
Measurement: gene expression by RNA-seq

Dose=0.01uM, Indacaterol, beta2-Adrenoceptor Agonists targeting ADRB2 (Novartis, 6918554)

Increased expression (3):
MEIG1 FAU GNG2

Decreased expression (8):
RAPGEF1 NUBP2 PRRC2B TCEA2 CTNNBIP1 CLU CUEDC1 CKAP5

Link: https://pubchem.ncbi.nlm.nih.gov/compound/6918554
